# Vemurafenib_SW 1088

Organism: Homo sapiens
Source: Harmonizome dataset Tahoe Therapeutics Tahoe 100M Perturbation Atlas
Set type: drug perturbation
Association: gene-drug perturbation associations by differential expression of gene following drug perturbation
Measurement: gene expression by RNA-seq

Vemurafenib perturbation in SW 1088 cell line (Tahoe Therapeutics)

Increased expression (100):
SPARC, ELL2, ARRDC3, CD44, HSP90AA1, NDRG1, ERO1A, KMT2E, YWHAZ, RTN4, HSP90AB1, NAMPT, YWHAQ, ESYT2, MSN, HIF1A, UBR3, PLOD2, LUC7L3, LGALS3, ADM, PABPC1, KYNU, UGCG, P4HA1,
KLF7, FTH1, FAT1, RLF, POLR2A, SMAD3, AHR, TRAM2, FNDC3B, ZNF292, TXNIP, TM9SF4, ALCAM, DLG1, NPM1, TXNRD1, ETS1, MYH9, CCNL1, COL1A1, YWHAG, MKI67, EZR, YWHAE, SLC6A6,
HUWE1, RNF24, UBA6, MEF2A, BHLHE40, KDM6A, KIF13A, TPM3, SPAG9, ANXA1, RAP1B, RNF145, PKM, MATR3, EEF1A1, COL1A2, CDK19, EGR1, SLC7A11, PTPN1, ATP1A4, MMAB, NFAT5, DST, TENT2,
TNPO3, SFPQ, UBR2, NFKBIA, GPRC5A, MARCHF6, NEDD4L, DDIT4, CCNT2, KTN1, SCARB2, PPP2R2A, CCDC47, TENT5A, MGAT5, EEF2, SLMAP, JUN, ATP13A3, TFDP2, EIF4A2, NFE2L1, PRKDC, CYB5R3, FLNA

Decreased expression (100):
- FN1 (fibronectin 1)
- IGFBP3 (insulin like growth factor binding protein 3)
- CDH13 (cadherin 13)
- HSPA5 (heat shock protein family A (Hsp70) member 5)
- ERRFI1 (ERBB receptor feedback inhibitor 1)
- F3 (coagulation factor III, tissue factor)
- HLA-B (major histocompatibility complex, class I, B)
- CXCL8 (C-X-C motif chemokine ligand 8)
- PRSS23 (serine protease 23)
- VIM (vimentin)
- HMGA2 (high mobility group AT-hook 2)
- AHNAK (AHNAK nucleoprotein)
- P4HA2 (prolyl 4-hydroxylase subunit alpha 2)
- CANX (calnexin)
- VCL (vinculin)
- SEMA5A (semaphorin 5A)
- PSD3 (pleckstrin and Sec7 domain containing 3)
- TMEM158 (transmembrane protein 158)
- COL5A1 (collagen type V alpha 1 chain)
- TTC3 (tetratricopeptide repeat domain 3)
- LOX (lysyl oxidase)
- STC1 (stanniocalcin 1)
- RAI14 (retinoic acid induced 14)
- EFNA5 (ephrin A5)
- TNS3 (tensin 3)
- HSP90B1 (heat shock protein 90 beta family member 1)
- EGFR (epidermal growth factor receptor)
- PRELID2 (PRELI domain containing 2)
- NRXN3 (neurexin 3)
- AGAP1 (ArfGAP with GTPase domain, ankyrin repeat and PH domain 1)
- TIMP3 (TIMP metallopeptidase inhibitor 3)
- IL6 (interleukin 6)
- ITPR1 (inositol 1,4,5-trisphosphate receptor type 1)
- COL6A2 (collagen type VI alpha 2 chain)
- SERPINE2 (serpin family E member 2)
- LIMS1 (LIM zinc finger domain containing 1)
- ZMYND8 (zinc finger MYND-type containing 8)
- CDK13 (cyclin dependent kinase 13)
- HDLBP (high density lipoprotein binding protein)
- KAZN (kazrin, periplakin interacting protein)
- TFPI (tissue factor pathway inhibitor)
- TPM4 (tropomyosin 4)
- FBXO11 (F-box protein 11)
- BIRC6 (baculoviral IAP repeat containing 6)
- HLA-A (major histocompatibility complex, class I, A)
- EXOC4 (exocyst complex component 4)
- COG6 (component of oligomeric golgi complex 6)
- SDC4 (syndecan 4)
- RAD51B (RAD51 paralog B)
- PDE4D (phosphodiesterase 4D)
- SEC31A (SEC31 homolog A, COPII component)
- ZBTB20 (zinc finger and BTB domain containing 20)
- SOX5 (SRY-box transcription factor 5)
- ANKIB1 (ankyrin repeat and IBR domain containing 1)
- WSB1 (WD repeat and SOCS box containing 1)
- GPR173 (G protein-coupled receptor 173)
- ITGA2 (integrin subunit alpha 2)
- ARHGAP22 (Rho GTPase activating protein 22)
- ANKHD1 (ankyrin repeat and KH domain containing 1)
- CHD9 (chromodomain helicase DNA binding protein 9)
- PLOD1 (procollagen-lysine,2-oxoglutarate 5-dioxygenase 1)
- HLA-C (major histocompatibility complex, class I, C)
- KMT2C (lysine methyltransferase 2C)
- PTGS2 (prostaglandin-endoperoxide synthase 2)
- TMSB10 (thymosin beta 10)
- ALK (ALK receptor tyrosine kinase)
- LPP (LIM domain containing preferred translocation partner in lipoma)
- B2M (beta-2-microglobulin)
- DNAH11 (dynein axonemal heavy chain 11)
- ERC2 (ELKS/RAB6-interacting/CAST family member 2)
- COL7A1 (collagen type VII alpha 1 chain)
- GFPT1 (glutamine--fructose-6-phosphate transaminase 1)
- PDIA5 (protein disulfide isomerase family A member 5)
- GOLGB1 (golgin B1)
- COL6A1 (collagen type VI alpha 1 chain)
- APBB2 (amyloid beta precursor protein binding family B member 2)
- EXT1 (exostosin glycosyltransferase 1)
- GNB1 (G protein subunit beta 1)
- PFKFB4 (6-phosphofructo-2-kinase/fructose-2,6-biphosphatase 4)
- MORF4L2 (mortality factor 4 like 2)
- PDLIM5 (PDZ and LIM domain 5)
- DPYD (dihydropyrimidine dehydrogenase)
- PTGES2 (prostaglandin E synthase 2)
- ATXN1 (ataxin 1)
- COL4A2 (collagen type IV alpha 2 chain)
- MT2A (metallothionein 2A)
- SLC16A1 (solute carrier family 16 member 1)
- GLIS3 (GLIS family zinc finger 3)
- PID1 (phosphotyrosine interaction domain containing 1)
- N4BP2L2 (NEDD4 binding protein 2 like 2)
- TAS2R14 (taste 2 receptor member 14)
- TFPI2 (tissue factor pathway inhibitor 2)
- AGO3 (argonaute RISC catalytic component 3)
- INTS6 (integrator complex subunit 6)
- PCNX4 (pecanex 4)
- ARHGEF10 (Rho guanine nucleotide exchange factor 10)
- TMEM165 (transmembrane protein 165)
- TPST1 (tyrosylprotein sulfotransferase 1)
- TPT1 (tumor protein, translationally-controlled 1)
- BCAT1 (branched chain amino acid transaminase 1)
